# chlortetracycline-1541

Organism: Homo sapiens
Source: Enrichr library Old CMAP
Set type: genes differentially expressed after treatment with a drug or compound
Resource: http://www.broadinstitute.org/cmap/

Up-regulated or higher (100):
SRSF5 PON3 DOCK5 NFRKB TPSG1 FOXG1 REC8 AUTS2 RNF208 DYRK3 FBXW10B ZNF117 MTCP1 TBC1D2 ALDOB ERC1 CDH2 TXNL4A PLAUR RPS4Y1 OSGIN2 CALB1 SMC1A CNIH3 TAOK2
CEP97 GP2 TFAP4 KDM4C FST RGS9 GRIN1 KCNJ5 FKBP15 YIPF2 CEP164 EGR1 KCNJ15 SVEP1 ALOX5AP HCFC1 PRKCE ZNF277 ZMIZ2 VAMP5 DEAF1 MST1 FBXL7 CSF1R RBMS2
ZNF783 C22orf46P AHNAK2 USB1 MATN1 BFSP1 TUBA3C SCAPER BBS9 PTGIS CFTR NF1 ZCCHC14 MRM1 ASIC1 SOX15 SSX3 GPR50 RNF122 PPP2R2B PRRG2 PRKCA LMAN1 WIZ MEGF6
MED25 RHPN1-AS1 DDX17 IRF4 AK2 CACNA1I PKNOX1 SYBU SLC19A1 DCAKD INPP5J DTNA FAM76A GPR137 RHEB MLL4 DUSP6 EFNB3 SGTA EGR4 FZR1 MED16 LCOR CLGN BTBD2

Down-regulated or lower (100):
- ACAD10 (acyl-CoA dehydrogenase family member 10)
- ACADSB (acyl-CoA dehydrogenase short/branched chain)
- ACTG2 (actin gamma 2, smooth muscle)
- AHDC1 (AT-hook DNA binding motif containing 1)
- ARC (activity regulated cytoskeleton associated protein)
- ARMC6 (armadillo repeat containing 6)
- ARRB1 (arrestin beta 1)
- ATF7IP2 (activating transcription factor 7 interacting protein 2)
- B3GALT4 (beta-1,3-galactosyltransferase 4)
- BATF (basic leucine zipper ATF-like transcription factor)
- BMAL2 (basic helix-loop-helix ARNT like 2)
- C1orf105 (chromosome 1 open reading frame 105)
- C5AR2 (complement C5a receptor 2)
- CATSPERZ (catsper channel auxiliary subunit zeta)
- CCNL2 (cyclin L2)
- CDC42EP1 (CDC42 effector protein 1)
- CLEC16A (C-type lectin domain containing 16A)
- CNGB3 (cyclic nucleotide gated channel subunit beta 3)
- CRELD1 (CRELD disulfide isomerase 1)
- CRYBG3 (crystallin beta-gamma domain containing 3)
- DENND4A (DENN domain containing 4A)
- DGCR11 (DiGeorge syndrome critical region gene 11)
- DNMT3A (DNA methyltransferase 3 alpha)
- ELOVL4 (ELOVL fatty acid elongase 4)
- EPB41L5 (erythrocyte membrane protein band 4.1 like 5)
- EPHA2 (EPH receptor A2)
- F2R (coagulation factor II thrombin receptor)
- FBXO31 (F-box protein 31)
- GFPT2 (glutamine--fructose-6-phosphate transaminase 2)
- GRPR (gastrin releasing peptide receptor)
- H2BC10 (H2B clustered histone 10)
- HDAC5 (histone deacetylase 5)
- HMOX1 (heme oxygenase 1)
- HOOK1 (hook microtubule tethering protein 1)
- IRF2BP1 (interferon regulatory factor 2 binding protein 1)
- KIFAP3 (kinesin associated protein 3)
- KLHL25 (kelch like family member 25)
- KREMEN2 (kringle containing transmembrane protein 2)
- LGALS4 (galectin 4)
- LOC100291860
- LRCH1 (leucine rich repeats and calponin homology domain containing 1)
- LRRC61 (leucine rich repeat containing 61)
- LYPD1 (LY6/PLAUR domain containing 1)
- MAN2C1 (mannosidase alpha class 2C member 1)
- MAP9 (microtubule associated protein 9)
- MAST3 (microtubule associated serine/threonine kinase 3)
- MFSD11 (major facilitator superfamily domain containing 11)
- NEK11 (NIMA related kinase 11)
- NPFFR1 (neuropeptide FF receptor 1)
- OSMR (oncostatin M receptor)
- PARP12 (poly(ADP-ribose) polymerase family member 12)
- PIM2 (Pim-2 proto-oncogene, serine/threonine kinase)
- PLCB3 (phospholipase C beta 3)
- PLCXD1 (phosphatidylinositol specific phospholipase C X domain containing 1)
- PLEKHO2 (pleckstrin homology domain containing O2)
- PROCR (protein C receptor)
- PRRG4 (proline rich and Gla domain 4)
- PXMP4 (peroxisomal membrane protein 4)
- QSER1 (glutamine and serine rich 1)
- RAB3D (RAB3D, member RAS oncogene family)
- RANGRF (RAN guanine nucleotide release factor)
- RPL13P5 (ribosomal protein L13 pseudogene 5)
- SAMHD1 (SAM and HD domain containing deoxynucleoside triphosphate triphosphohydrolase 1)
- SCD5 (stearoyl-CoA desaturase 5)
- SCN1B (sodium voltage-gated channel beta subunit 1)
- SEMA4A (semaphorin 4A)
- SLC17A5 (solute carrier family 17 member 5)
- SLC3A1 (solute carrier family 3 member 1)
- SLC4A1AP (solute carrier family 4 member 1 adaptor protein)
- SPIDR (scaffold protein involved in DNA repair)
- ST3GAL5 (ST3 beta-galactoside alpha-2,3-sialyltransferase 5)
- STARD5 (StAR related lipid transfer domain containing 5)
- STK4 (serine/threonine kinase 4)
- STRA6 (signaling receptor and transporter of retinol STRA6)
- SULT4A1 (sulfotransferase family 4A member 1)
- SYT17 (synaptotagmin 17)
- TFF2 (trefoil factor 2)
- THBS3 (thrombospondin 3)
- TIMM50 (translocase of inner mitochondrial membrane 50)
- TINF2 (TERF1 interacting nuclear factor 2)
- TMC5 (transmembrane channel like 5)
- TMCC2 (transmembrane and coiled-coil domain family 2)
- TMUB2 (transmembrane and ubiquitin like domain containing 2)
- TOM1 (target of myb1 membrane trafficking protein)
- TRIM5 (tripartite motif containing 5)
- TRMT13 (tRNA methyltransferase 13)
- TRPM4 (transient receptor potential cation channel subfamily M member 4)
- TUT1 (terminal uridylyl transferase 1, U6 snRNA-specific)
- UBE2L6 (ubiquitin conjugating enzyme E2 L6)
- UBQLN4 (ubiquilin 4)
- UBXN6 (UBX domain protein 6)
- UPP1 (uridine phosphorylase 1)
- USP20 (ubiquitin specific peptidase 20)
- VGF (VGF nerve growth factor inducible)
- WDR25 (WD repeat domain 25)
- WLS (Wnt ligand secretion mediator)
- ZBTB22 (zinc finger and BTB domain containing 22)
- ZNF219 (zinc finger protein 219)
- ZNF324 (zinc finger protein 324)
- ZNF76 (zinc finger protein 76)
